Gene list: CPC013 ASC 24H-BRD-K72451865-10.0
Species: Homo sapiens
Database: Enrichr library LINCS L1000 Chem Pert
Set type: genes differentially expressed after treatment with a drug or compound
Resource: https://clue.io/

Up-regulated or higher (34):
ATP6V1C1, KCNK15, DEFB1, CHML, AIF1, ABCF2, PDE4DIP, FGFR4, APBB2, MVB12B, ULK2, MPP3, CDC42EP1, CREB1, NRIP2, PRLR, ALPG, ITGB4, NAV2, HUS1, PDS5A, AKR1A1, ARFGAP1, JMJD7, INO80B,
ING1, IL1R2, ITGB1BP2, GJD2, BIN3-IT1, UCP3, AOX1, NRIP3, PIK3C3

Down-regulated or lower (18):
ADSS2, APOC4, ARPC2, BAD, BLVRA, CLDN7, DUSP3, ESRRA, HFE, HTR3A, KIF18B, L1CAM, LST1, PNKP, RAP1GAP, SHTN1, TIMM17B, ZZEF1
